# METTL7A

Organism: Homo sapiens
Source: Harmonizome dataset LINCS L1000 CMAP CRISPR Knockout Consensus Signatures
Set type: gene perturbation
Association: gene-gene associations by differential expression of gene A following perturbation of gene B
Measurement: gene expression by L1000 assay

methyltransferase like 7A.  (NCBI Entrez Gene Database, 25840)

Increased expression (249):
GPC3, DHRS2, EEF1A2, MAGEA3, ISG15, STXBP2, MVP, MAGEA12, S100A7, AMDHD2, CHAC1, TNNC1, TNIP1, RAB11FIP1, PLIN3, XIC, RASSF2, MGLL, MX1, PDZK1IP1, OXTR, POLDIP2, SFRP1, MAGEA1, TFF1,
RFTN1, KRT18, ATF3, QPRT, SYNGR3, TFAP2C, WIF1, CRABP2, FOLR1, SULT1A1, PCSK1N, TNFAIP3, KRT7, GAB2, LAMA2, STAT3, NLRP2, RBMS1, BID, SPRR3, DLK1, SSBP2, BST2, CDKN1A, ZMAT3,
PXDN, MYBL2, LCP1, DDX21, ETFB, CNN2, TWF2, ECM1, CRCT1, LGALS3BP, HLA-B, CLIC3, RRAGD, AFP, IFIT1, MKNK2, FHL1, CRYAB, ZYX, RHOF, EEIG1, HSPB1, HMOX1, KLF6, FMO2,
SLC67A1, IL32, CX3CL1, PIM1, RRP12, NES, MAL, HOMER1, GNAS, COL9A3, LRRFIP1, IRF7, UBXN7, ZNF91, XPO7, KIF2C, CRK, PAK1, DNMT3A, LASP1, ISG20, THBS4, ABLIM1, PEG3, TPM4,
ITM2A, SLC2A3, GBP2, FBLN5, SPRR2B, IFRD2, ACTA1, NIBAN1, TNFSF13, HSPH1, PEX2, BEX4, S100P, RRAD, HS2ST1, ADGRE5, BSG, JPT1, IGSF3, AQP3, KCNJ16, IFIT3, MYL2, PFKFB3, NID1,
JAK1, AGT, EPS8L2, MBOAT7, PDE8B, PLBD1, ADGRE1, TNNC2, TNNI1, HERC5, CDV3, BEX3, COL15A1, GFUS, AHCYL1, SEZ6L2, CES1, HLA-F, HEY1, TPBG, FABP4, SLC7A11, CD36, HSPA8, PLOD3,
UCP2, CKM, RRAS2, LMCD1, CTSZ, CDC34, EPS8L1, TM4SF1, TICAM1, PELI1, TLR4, PLEKHJ1, KLHL41, EDN3, WNK1, MMP3, HSP90AA1, PSCA, MAPKAPK2, PODXL, NELL2, PER1, SERPINA1, IGF2BP3, AKIRIN1,
SLN, NOLC1, BAX, S100A10, UPP1, ASAP1, ACTG2, RBPMS, SULT1A2, HSPD1, RTN2, SIRT3, APOA1, TFF2, MMD, TNNI2, MYL1, ATP1A1, PDK4, CD53, SST, MAP7D1, FAM50A, HLA-C, ANXA3,
IL6ST, POR, CPD, PBX3, LPIN1, OSBPL2, MALT1, ADM, ACTC1, SGK1, TNFRSF21, SNAP25, SEMA3B, BCAT1, ACTN4, FDXR, KPNB1, HACD1, MAGEA4, FPGS, KLK13, ANKRD11, FLRT3, NEU1, ALDOA,
CYB5R2, DES, RHCG, CRISP3, TJP3, SCARB1, ADAT1, TNFRSF1B, APOBEC3A, LDLR, POGLUT2, CDIPT, MARCKS, PLCB1, GDE1, BRD4, FLII, COL6A1, ACAA1, ZNF185, SERPINB8, NCOA1, LAPTM4B, CDKN1C

Decreased expression (249):
TPSAB1, VCAM1, TSPAN7, EIF1AY, MMP1, CP, FCGR2B, SLC26A2, TIMM22, DNAJA3, RPS4Y1, FIS1, RNASE1, CPA3, DCK, WDR7, DEGS1, ADIRF, LPAR1, BANK1, CCL19, CD9, RLIG1, COMP, CHI3L1,
IDO1, CDCA4, PTK2B, NUSAP1, ITGB3BP, RAPSN, THAP12, VEGFA, APOC1, CYP1B1, PLA2G7, GSAP, ZDHHC6, TRIB2, NMU, SNAI2, KDM5D, TDO2, RTN1, GALNT1, CSTA, DBF4, APOBEC3G, HTRA1, PRKACB,
HLA-DQA1, TMSB15A, IPO13, CXCL10, LGR5, PPA2, HMGB2, NME5, NUPR1, CNN3, ARG1, PTK2, ADAM28, FAM3C, TGFBI, PPP3CA, BPHL, AP5M1, NVL, SH3BGRL, GSTO1, PLN, ZCCHC10, SLC14A1, DOCK4,
GLUD1, NAV3, PFDN5, CYP4F3, VRK1, SLC44A4, PAK1IP1, FRZB, ZBTB20, FCER1A, CYB5A, OLFM4, RACGAP1, CST7, SLC38A6, RDH11, CTBP2, PCK1, TGM2, MIOS, MMP9, ARHGAP22, NSL1, ASPN, MGAT2,
PTP4A2, MPC2, CYP2A6, AGTR1, HSD11B1, DCXR, SC5D, CDKN3, PRKAR2B, PID1, DUT, TFR2, HMGB3, LUM, GCLC, FMO3, CXCL13, TMEM14A, NKX3-1, PECR, ING3, MINPP1, CYP39A1, BCHE, CKS2,
CTSK, ELOVL5, KLHDC2, OPN3, CXCL11, CD177, INSIG1, HPGDS, NPY, CXCL9, JAG1, NDUFB7, ANKRD49, CYP2B6, SNRPG, TM9SF3, ENPP4, SCRG1, MAD2L1, NBL1, ABCC4, PON2, TMEM14B, MMP13, RAB13,
GPNMB, CENPU, FOLH1B, ADH1C, MAT2A, BMI1, ECM2, GNG10, COXFA4L2, CYP2C8, ADAMDEC1, CEACAM8, BNIP3, LPAR6, GPX2, LSM2, KCND3, DNASE1L3, HMGN5, DPM3, SAR1B, SLC37A4, NPC2, HBB, UAP1,
RAPGEF5, SCN3A, PRC1, GLO1, ASF1A, ZBTB18, RPA3, CDC42EP3, ECI2, KIAA0930, MCM6, CNTNAP2, CPB1, SCD, HAUS3, NEO1, FXYD1, CHEK2, SERPINF1, KLK3, ATF1, CCL20, SYNE1, FBXO5, HSPA13,
COMMD8, IL33, CDH1, POLE2, PLEKHF2, DLEU1, FBXO3, NFATC3, KLK2, PLA2G12A, NDUFB8, TLR3, ALOX5, THAP10, IL7, EEF1E1, EMP3, RWDD1, AHNAK2, STK26, H1-2, UGCG, JCHAIN, PYROXD1, TIMP3,
RARRES1, WFDC2, PON3, ARMCX5, STEAP1, RNF144A, KAT2B, LUC7L3, ACP3, SLC38A4, GZMK, PIKFYVE, DCN, FBXO28, SGMS1, KMO, SMPDL3A, AOC1, LBR, TPD52, MYBL1, DERA, TXNL1, TMEM106C

Link: https://ncbi.nlm.nih.gov/gene/25840
